Gene list: BRD-A14985772_-666_HA1E_6.0_h_10.0_um
Species: Homo sapiens
Database: Harmonizome dataset LINCS L1000 CMAP Signatures of Differentially Expressed Genes for Small Molecules
Set type: small molecule perturbation
Association: gene-small molecule associations by differential expression of gene following small molecule perturbation
Measurement: gene expression by L1000 assay

Increased expression (46):
GREB1 EIF1AY ENC1 SYT1 CRABP1 IFITM3 VAMP5 KDM5D IFITM2 TSC22D3 PLSCR3 VSNL1 CCND2 F13A1 CTSB CRABP2 HLF SCNN1A SIRT3 FOLR1 LGALS3 ASS1 MT1E CBR1 SYNE3
DHRS2 CHI3L1 CLEC11A NSG1 FAM169A ME1 KIF1A RORA C1S MKNK2 GLUL REEP5 DSP KRT23 KRT14 CRYBG1 SERPINF1 RBP1 MXRA7 CCL18 NIBAN1

Decreased expression (41):
- 1060P11.3
- ACKR3 (atypical chemokine receptor 3)
- ACSM3 (acyl-CoA synthetase medium chain family member 3)
- ADAM28 (ADAM metallopeptidase domain 28)
- BNC2 (basonuclin zinc finger protein 2)
- BNIP3 (BCL2 interacting protein 3)
- CELSR1 (cadherin EGF LAG seven-pass G-type receptor 1)
- EPB41L3 (erythrocyte membrane protein band 4.1 like 3)
- FBXL12 (F-box and leucine rich repeat protein 12)
- FGFR2 (fibroblast growth factor receptor 2)
- FHL1 (four and a half LIM domains 1)
- GATA6 (GATA binding protein 6)
- GNG11 (G protein subunit gamma 11)
- GUCY1A1 (guanylate cyclase 1 soluble subunit alpha 1)
- ID1 (inhibitor of DNA binding 1)
- JCHAIN (joining chain of multimeric IgA and IgM)
- LAMA4 (laminin subunit alpha 4)
- MAF (MAF bZIP transcription factor)
- MAGEA3 (MAGE family member A3)
- MAP7 (microtubule associated protein 7)
- MCTP1 (multiple C2 and transmembrane domain containing 1)
- PBX3 (PBX homeobox 3)
- PECAM1 (platelet and endothelial cell adhesion molecule 1)
- PTGER4 (prostaglandin E receptor 4)
- PTPRK (protein tyrosine phosphatase receptor type K)
- PXN (paxillin)
- RGS5 (regulator of G protein signaling 5)
- RPS5 (ribosomal protein S5)
- SAMSN1 (SAM domain, SH3 domain and nuclear localization signals 1)
- SLC26A2 (solute carrier family 26 member 2)
- SMAD3 (SMAD family member 3)
- SOCS2 (suppressor of cytokine signaling 2)
- SRGN (serglycin)
- TLR4 (toll like receptor 4)
- TNPO1 (transportin 1)
- TOB1 (transducer of ERBB2, 1)
- TUSC3 (tumor suppressor candidate 3)
- VNN1 (vanin 1)
- VWF (von Willebrand factor)
- ZEB1 (zinc finger E-box binding homeobox 1)
- ZNF652 (zinc finger protein 652)
